Set: LJP005 HS578T 24H-TWS-119-10
Species: Homo sapiens
Database: Enrichr library LINCS L1000 Chem Pert
Set type: genes differentially expressed after treatment with a drug or compound
Resource: https://clue.io/

Up-regulated or higher (82):
ABCC4, ADAMTS5, ADRB2, ALB, ASPN, BCL11B, BID, CALB1, CCL18, CCL20, CD44, CDK19, CFB, CHL1, CLGN, COLEC12, CRYM, CSGALNACT1, CYRIA, DPP4, DUSP22, DUSP4, EIF1, ETFB, EVI2A,
F13A1, FGF13, FOLH1, H2BC8, HMGN4, HOMER3, HP, IFRD2, IKZF1, IQGAP2, IRS1, ITM2A, KDM3A, KIF14, KIF20A, KLHL23, LAMP5, LGALS2, LMO3, LYPD3, MAN1A1, NHERF1, NOX4, NTS, PAK1,
PAX6, PDE10A, PDZK1, PEG3, PEX11A, PLAAT4, PRKCB, PROS1, PTGER3, RASGRP1, RFX5, RNF130, RPL31, RRAGD, S100A4, SCGB2A2, SERPINF1, SFRP1, SLC4A4, SLC5A3, SPARCL1, SPON1, ST6GAL1, STC1, STEAP1,
TCTN1, TMSB15A, TNC, TPBG, TRPS1, TYRP1, WT1

Down-regulated or lower (87):
- CYB5A (cytochrome b5 type A)
- DKK1 (dickkopf Wnt signaling pathway inhibitor 1)
- GNA11 (G protein subunit alpha 11)
- HSPA1A (heat shock protein family A (Hsp70) member 1A)
- CXCL13 (C-X-C motif chemokine ligand 13)
- B4GALT5 (beta-1,4-galactosyltransferase 5)
- IER3 (immediate early response 3)
- CCND1 (cyclin D1)
- GPRC5A (G protein-coupled receptor class C group 5 member A)
- MCL1 (MCL1 apoptosis regulator, BCL2 family member)
- ATP1B1 (ATPase Na+/K+ transporting subunit beta 1)
- GBP1 (guanylate binding protein 1)
- GSTP1 (glutathione S-transferase pi 1)
- TIMP3 (TIMP metallopeptidase inhibitor 3)
- CAV2 (caveolin 2)
- JAG1 (jagged canonical Notch ligand 1)
- GADD45B (growth arrest and DNA damage inducible beta)
- KRT18 (keratin 18)
- MGLL (monoglyceride lipase)
- COL5A1 (collagen type V alpha 1 chain)
- UBE3C (ubiquitin protein ligase E3C)
- SRGN (serglycin)
- TXNRD1 (thioredoxin reductase 1)
- MTCL1 (microtubule crosslinking factor 1)
- EMP1 (epithelial membrane protein 1)
- RPL27A (ribosomal protein L27a)
- KRT81 (keratin 81)
- IGKV4-1 (immunoglobulin kappa variable 4-1)
- CTPS1 (CTP synthase 1)
- RNASE1 (ribonuclease A family member 1, pancreatic)
- VCL (vinculin)
- AXL (AXL receptor tyrosine kinase)
- CALD1 (caldesmon 1)
- IGHM (immunoglobulin heavy constant mu)
- STAT1 (signal transducer and activator of transcription 1)
- ASCC3 (activating signal cointegrator 1 complex subunit 3)
- CXCL10 (C-X-C motif chemokine ligand 10)
- FHL2 (four and a half LIM domains 2)
- SDC4 (syndecan 4)
- TRAM2 (translocation associated membrane protein 2)
- DEPP1 (DEPP autophagy regulator 1)
- MARCKS (myristoylated alanine rich protein kinase C substrate)
- NRIP3 (nuclear receptor interacting protein 3)
- TPM1 (tropomyosin 1)
- TSC22D2 (TSC22 domain family member 2)
- UCHL1 (ubiquitin C-terminal hydrolase L1)
- DNAJC12 (DnaJ heat shock protein family (Hsp40) member C12)
- IGKC (immunoglobulin kappa constant)
- JCHAIN (joining chain of multimeric IgA and IgM)
- PPIC (peptidylprolyl isomerase C)
- KLF4 (KLF transcription factor 4)
- MMP7 (matrix metallopeptidase 7)
- FOSL1 (FOS like 1, AP-1 transcription factor subunit)
- PDGFA (platelet derived growth factor subunit A)
- PSMA7 (proteasome 20S subunit alpha 7)
- TIPARP (TCDD inducible poly(ADP-ribose) polymerase)
- GTPBP8 (GTP binding protein 8)
- SLPI (secretory leukocyte peptidase inhibitor)
- GPX2 (glutathione peroxidase 2)
- B4GALT1 (beta-1,4-galactosyltransferase 1)
- TNFAIP3 (TNF alpha induced protein 3)
- RFTN1 (raftlin, lipid raft linker 1)
- IGFBP7 (insulin like growth factor binding protein 7)
- MTHFD2 (methylenetetrahydrofolate dehydrogenase (NADP+ dependent) 2, methenyltetrahydrofolate cyclohydrolase)
- CD59 (CD59 molecule (CD59 blood group))
- NEDD9 (neural precursor cell expressed, developmentally down-regulated 9)
- FGFR2 (fibroblast growth factor receptor 2)
- INSR (insulin receptor)
- IGLJ3 (immunoglobulin lambda joining 3)
- KIFBP (kinesin family binding protein)
- SERINC3 (serine incorporator 3)
- CSE1L (chromosome segregation 1 like)
- CXCL9 (C-X-C motif chemokine ligand 9)
- MICALL1 (MICAL like 1)
- SLC2A1 (solute carrier family 2 member 1)
- LAPTM4B (lysosomal protein transmembrane 4 beta)
- TAGLN2 (transgelin 2)
- EIF5A (eukaryotic translation initiation factor 5A)
- ATF3 (activating transcription factor 3)
- PHB1 (prohibitin 1)
- IGKV1-5 (immunoglobulin kappa variable 1-5)
- RGS1 (regulator of G protein signaling 1)
- KRT7 (keratin 7)
- XBP1 (X-box binding protein 1)
- SERPINE1 (serpin family E member 1)
- EPHA2 (EPH receptor A2)
- MAFF (MAF bZIP transcription factor F)
